furaltadone-4313
Homo sapiens, Harmonizome dataset CMAP Signatures of Differentially Expressed Genes for Small Molecules

Set type: small molecule perturbation
Association: gene-small molecule associations by differential expression of gene following small molecule perturbation
Measurement: gene expression by microarray

Increased expression (100):
- AAGAB (alpha and gamma adaptin binding protein)
- ADRB3 (adrenoceptor beta 3)
- ANK2 (ankyrin 2)
- APCS (amyloid P component, serum)
- ARTN (artemin)
- ASAP1-IT1 (ASAP1 intronic transcript 1)
- AVPR1B (arginine vasopressin receptor 1B)
- B3GAT1 (beta-1,3-glucuronyltransferase 1)
- BAIAP2 (BAR/IMD domain containing adaptor protein 2)
- BAIAP3 (BAI1 associated protein 3)
- BCL2L1 (BCL2 like 1)
- BCL2L10 (BCL2 like 10)
- CAMSAP1 (calmodulin regulated spectrin associated protein 1)
- CCDC85B (coiled-coil domain containing 85B)
- CFHR4 (complement factor H related 4)
- CHRNB1 (cholinergic receptor nicotinic beta 1 subunit)
- CNTNAP2 (contactin associated protein 2)
- COL9A2 (collagen type IX alpha 2 chain)
- COPE (coat protein complex I subunit epsilon)
- CPSF1 (cleavage and polyadenylation specific factor 1)
- CST4 (cystatin S)
- DCTN2 (dynactin subunit 2)
- DGCR8 (DGCR8 microprocessor complex subunit)
- DOK4 (docking protein 4)
- EGFR (epidermal growth factor receptor)
- ETS1 (ETS proto-oncogene 1, transcription factor)
- FAM135A (family with sequence similarity 135 member A)
- FBXO22 (F-box protein 22)
- FBXO41 (F-box protein 41)
- FBXW10B (F-box and WD repeat domain containing 10B)
- FEZ2 (fasciculation and elongation protein zeta 2)
- GABBR2 (gamma-aminobutyric acid type B receptor subunit 2)
- GATA4 (GATA binding protein 4)
- GNA15 (G protein subunit alpha 15)
- GPER1 (G protein-coupled estrogen receptor 1)
- H2AX (H2A.X variant histone)
- H4C8 (H4 clustered histone 8)
- HCFC1 (host cell factor C1)
- HLA-DPA1 (major histocompatibility complex, class II, DP alpha 1)
- HPX (hemopexin)
- HSF1 (heat shock transcription factor 1)
- HTR4 (5-hydroxytryptamine receptor 4)
- JUND (JunD proto-oncogene, AP-1 transcription factor subunit)
- KMT2A (lysine methyltransferase 2A)
- KNG1 (kininogen 1)
- LAMA4 (laminin subunit alpha 4)
- LIME1 (Lck interacting transmembrane adaptor 1)
- LRCH4 (leucine rich repeats and calponin homology domain containing 4)
- LTBP4 (latent transforming growth factor beta binding protein 4)
- MED25 (mediator complex subunit 25)
- MLLT10 (MLLT10 histone lysine methyltransferase DOT1L cofactor)
- MMP3 (matrix metallopeptidase 3)
- MYL4 (myosin light chain 4)
- N4BP1 (NEDD4 binding protein 1)
- NFKB2 (nuclear factor kappa B subunit 2)
- NOP16 (NOP16 nucleolar protein)
- NPPB (natriuretic peptide B)
- NPTX2 (neuronal pentraxin 2)
- NUMA1 (nuclear mitotic apparatus protein 1)
- ODAM (odontogenic, ameloblast associated)
- PAX2 (paired box 2)
- PBX1 (PBX homeobox 1)
- POMT2 (protein O-mannosyltransferase 2)
- PPIL2 (peptidylprolyl isomerase like 2)
- PRAF2 (PRA1 domain family member 2)
- PRDM14 (PR/SET domain 14)
- PTGIS (prostaglandin I2 synthase)
- PVRIG (PVR related immunoglobulin domain containing)
- PVT1 (Pvt1 oncogene)
- PYY (peptide YY)
- RBM26 (RNA binding motif protein 26)
- RFX2 (regulatory factor X2)
- RIPOR2 (RHO family interacting cell polarization regulator 2)
- SAMD4A (sterile alpha motif domain containing 4A)
- SAYSD1 (SAYSVFN motif domain containing 1)
- SCN1B (sodium voltage-gated channel beta subunit 1)
- SCNN1B (sodium channel epithelial 1 subunit beta)
- SIT1 (signaling threshold regulating transmembrane adaptor 1)
- SLC4A4 (solute carrier family 4 member 4)
- SLC6A13 (solute carrier family 6 member 13)
- SLC6A3 (solute carrier family 6 member 3)
- SP1 (Sp1 transcription factor)
- SPP1 (secreted phosphoprotein 1)
- SPRR1B (small proline rich protein 1B)
- SRSF7 (serine and arginine rich splicing factor 7)
- STC1 (stanniocalcin 1)
- TBC1D30 (TBC1 domain family member 30)
- TLR1 (toll like receptor 1)
- TM4SF4 (transmembrane 4 L six family member 4)
- TM4SF5 (transmembrane 4 L six family member 5)
- TMEM259 (transmembrane protein 259)
- TNPO2 (transportin 2)
- TREX1 (three prime repair exonuclease 1)
- TRIM3 (tripartite motif containing 3)
- WDR55 (WD repeat domain 55)
- ZNF235 (zinc finger protein 235)
- ZNF407 (zinc finger protein 407)
- ZNF613 (zinc finger protein 613)
- ZNF639 (zinc finger protein 639)
- ZNF695 (zinc finger protein 695)

Decreased expression (98):
- SLC6A20 (solute carrier family 6 member 20)
- EMSY (EMSY transcriptional repressor, BRCA2 interacting)
- ARHGEF38 (Rho guanine nucleotide exchange factor 38)
- TINAGL1 (tubulointerstitial nephritis antigen like 1)
- PHLDA3 (pleckstrin homology like domain family A member 3)
- PDE8B (phosphodiesterase 8B)
- CYP1A1 (cytochrome P450 family 1 subfamily A member 1)
- NPFFR1 (neuropeptide FF receptor 1)
- C10orf88 (chromosome 10 open reading frame 88)
- BCKDHA (branched chain keto acid dehydrogenase E1 subunit alpha)
- BRIP1 (BRCA1 interacting DNA helicase 1)
- ZNF528 (zinc finger protein 528)
- FAM53B (family with sequence similarity 53 member B)
- TRAF2 (TNF receptor associated factor 2)
- MRM1 (mitochondrial rRNA methyltransferase 1)
- BAHD1 (bromo adjacent homology domain containing 1)
- LIMS2 (LIM zinc finger domain containing 2)
- AFF4 (ALF transcription elongation factor 4)
- SETD1A (SET domain containing 1A, histone lysine methyltransferase)
- ZNF711 (ZFX family zinc finger ZNF711)
- TSC22D4 (TSC22 domain family member 4)
- ZNF529 (zinc finger protein 529)
- MXRA8 (matrix remodeling associated 8)
- GRAMD4 (GRAM domain containing 4)
- DNAL4 (dynein axonemal light chain 4)
- AMDHD2 (amidohydrolase domain containing 2)
- FLCN (folliculin)
- PTPRH (protein tyrosine phosphatase receptor type H)
- TAGLN (transgelin)
- GPRASP3 (G protein-coupled receptor associated sorting protein family member 3)
- MANEA (mannosidase endo-alpha)
- ASH1L (ASH1 like histone lysine methyltransferase)
- LHPP (phospholysine phosphohistidine inorganic pyrophosphate phosphatase)
- UNC119 (unc-119 lipid binding chaperone)
- CDADC1 (cytidine and dCMP deaminase domain containing 1)
- SENP7 (SUMO specific peptidase 7)
- PLAAT4 (phospholipase A and acyltransferase 4)
- TTN (titin)
- MTNAP1 (mitochondrial nucleoid associated protein 1)
- SPAG4 (sperm associated antigen 4)
- PICK1 (protein interacting with PRKCA 1)
- ATP6V1G2 (ATPase H+ transporting V1 subunit G2)
- IFT54 (intraflagellar transport 54)
- HNRNPA3P1 (heterogeneous nuclear ribonucleoprotein A3 pseudogene 1)
- ENTPD5 (ectonucleoside triphosphate diphosphohydrolase 5)
- SEMA4D (semaphorin 4D)
- TBX19 (T-box transcription factor 19)
- VEZT (vezatin, adherens junctions transmembrane protein)
- SLC9A8 (solute carrier family 9 member A8)
- TUBA4B (tubulin alpha 4b)
- MYL12A (myosin light chain 12A)
- POM121L2 (POM121 transmembrane nucleoporin like 2)
- LRRC37A3 (leucine rich repeat containing 37 member A3)
- IPO8 (importin 8)
- TOPORS (TOP1 binding arginine/serine rich protein, E3 ubiquitin ligase)
- CA9 (carbonic anhydrase 9)
- COL21A1 (collagen type XXI alpha 1 chain)
- ZNF787 (zinc finger protein 787)
- PECR (peroxisomal trans-2-enoyl-CoA reductase)
- PC (pyruvate carboxylase)
- LOC257152
- PRSS53 (serine protease 53)
- IL17RB (interleukin 17 receptor B)
- RUNX1-IT1 (RUNX1 intronic transcript 1)
- CTSF (cathepsin F)
- HOOK1 (hook microtubule tethering protein 1)
- CCP110 (centriolar coiled-coil protein 110)
- HOXC11 (homeobox C11)
- LRRC37A4P (leucine rich repeat containing 37 member A4, pseudogene)
- STON1 (stonin 1)
- ASPSCR1 (ASPSCR1 tether for SLC2A4, UBX domain containing)
- EFNB1 (ephrin B1)
- FAM50B (family with sequence similarity 50 member B)
- IDI2-AS1 (IDI2 antisense RNA 1)
- GNG4 (G protein subunit gamma 4)
- ARHGAP24 (Rho GTPase activating protein 24)
- GABRA2 (gamma-aminobutyric acid type A receptor subunit alpha2)
- ZNF667 (zinc finger protein 667)
- ANKZF1 (ankyrin repeat and zinc finger peptidyl tRNA hydrolase 1)
- VCPIP1 (valosin containing protein interacting protein 1)
- H2AC18 (H2A clustered histone 18)
- ERCC4 (ERCC excision repair 4, endonuclease catalytic subunit)
- PIN1P1 (peptidylprolyl cis/trans isomerase, NIMA-interacting 1 pseudogene 1)
- SERGEF (secretion regulating guanine nucleotide exchange factor)
- PRR15L (proline rich 15 like)
- APOL6 (apolipoprotein L6)
- C1orf54 (chromosome 1 open reading frame 54)
- MAPK12 (mitogen-activated protein kinase 12)
- NKX3-2 (NK3 homeobox 2)
- ATAT1 (alpha tubulin acetyltransferase 1)
- PDE5A (phosphodiesterase 5A)
- OR7E47P (olfactory receptor family 7 subfamily E member 47 pseudogene)
- SLC25A40 (solute carrier family 25 member 40)
- KLF3 (KLF transcription factor 3)
- ITGB2 (integrin subunit beta 2)
- ZNF286A (zinc finger protein 286A)
- KPNA5 (karyopherin subunit alpha 5)
- ZNF652 (zinc finger protein 652)
